Organism: Homo sapiens
Source: Enrichr library LINCS L1000 Chem Pert
Set type: genes differentially expressed after treatment with a drug or compound
Resource: https://clue.io/

Up-regulated or higher (161):
ANXA2P1, ALDOB, AGO2, CCR9, AKT1, C5, PKP3, CHD1L, SNCA, APOC4, CD47, COL10A1, BHLHE40, LRP3, SLC25A13, ATP2B1, GTF2H3, B9D2, ADCY2, DICER1, CPNE6, C11ORF48, CABP5, COLGALT2, FOXRED2,
H2BC8, ATXN2L, CDHR1, SMNDC1, FBXL12, EPHA3, CDKN2D, MISP, BCKDK, BNC2, APEH, LAP3, CENPI, ADH5, AMT, ALDH18A1, USP14, DAP, JPT2, AMACR, NPRL2, COL1A1, CFH, OSGIN1, MVB12B,
RAB11FIP2, SLC27A3, MBNL1, CTRB2, AASS, CCL25, REEP5, ACTG1, DAZAP2, BET1, SMC1A, CGGBP1, BCLAF1, PTK2B, CLN3, COBL, COIL, CHN2, LOXL1, PLCE1, CPD, DHRS7, CDC40, CAPRIN1, BIRC2,
DNMT3L, ARID4A, RRP8, DKFZP434A062, TP53BP1, CEP76, CACYBP, ASRGL1, MAIP1, CACNA1G, CYLD, BNIP3, ELL, PAX4, ERLIN1, UNC93B1, ATP6V0C, OR2W1, ATRAID, TCP11L1, DPM2, ATP2C1, GRID2, EHMT1, IQGAP1,
APBB2, FGL1, TRIM13, C2CD5, DDX18, UTP14A, AKR1C2, F11R, UBQLN2, HSD17B11, HLF, CLN8, FDFT1, ARF4, NKAPD1, ASB4, SH3BP5, DHTKD1, EIF4E, SPAG7, CCL5, RAC2, GYS1, TBC1D1, AKR1B1,
TLCD3A, HNF4G, BRCA2, EPHA2, HNRNPH2, RENBP, BATF, ANXA2P2, FOXC2, CA14, ASIC2, ARHGEF3, BCL10, GNL3L, ADCYAP1, DCTD, FERRY3, CLDN7, EBLN2, AMZ2, DPT, BBIP1, FAIM, IDH2, ATP6V1C1,
CD33, CD209, BLCAP, CRBN, BTF3P11, TMEM230, CAV2, EPOR, HDC, COX16, HEMK1

Down-regulated or lower (57):
GAS7, INPP1, VCP, CCL8, DCAKD, P2RY14, RAB5A, MPP3, ARL1, GTF2E2, SATB1, QTGAL, RBCK1, CCL22, PVR, IDH3A, PTPN21, WIPF2, COPB2, ANXA3, CREBBP, PDE4DIP, NR2E3, GUCY1A2, CCT5,
CD164, ALDH6A1, ANKHD1, CDK16, P2RY2, AGGF1, DTX2, FBXW4P1, KEAP1, ACAT2, JMJD6, PRUNE1, ATP6V1D, GFI1B, ADGRG1, NET1, DUSP3, PAK4, ARIH2, SACK1E, NOP14-AS1, TIMM17B, FBRS, P4HA2, AMD1,
DNAJA2, KDM3B, ZC2HC1C, KLHL22, FLJ11292, THAP12, CD2BP2

Gene list: CPC015 MCF7 24H-fenretinide-10.0
